Organism: Homo sapiens
Source: Harmonizome dataset Carcinogenome Chemical Perturbation Carcinogenicity Signatures
Set type: small molecule perturbation
Association: gene-small molecule perturbation associations by differential expression of gene following small molecule perturbation
Measurement: gene expression by L1000 assay

Increased expression (38):
VAV3, EPHB2, UBR7, PRKCQ, SLC35A1, KDM5D, EIF1AY, GPR20, DDX3Y, GLI2, SMIM40, TNNT1, USP9Y, HTATSF1, GLI1, TLR4, CHODL, KIF5C, MMP1, LSM1, MYOZ3, HTR3A, ZNF148, HSD11B2, MTA2,
IL17RA, PIK3C2B, MYL3, KRT85, SLC38A12, GALNT12, RPAP2, TPSG1, CEPT1, BNC2, CAND2, GDF9, APOBEC2

Decreased expression (51):
- MRPS2 (mitochondrial ribosomal protein S2)
- MAPK13 (mitogen-activated protein kinase 13)
- KRT14 (keratin 14)
- DHRS7 (dehydrogenase/reductase 7)
- PFN1 (profilin 1)
- PRPF4 (pre-mRNA splicing tri-snRNP complex factor PRPF4)
- PPP1R26 (protein phosphatase 1 regulatory subunit 26)
- ANKRD10 (ankyrin repeat domain 10)
- ENTR1 (endosome associated trafficking regulator 1)
- COTL1 (coactosin like F-actin binding protein 1)
- SLC25A46 (solute carrier family 25 member 46)
- OXA1L (OXA1L mitochondrial inner membrane insertase)
- PAEP (progestagen associated endometrial protein)
- NSMF (NMDA receptor synaptonuclear signaling and neuronal migration factor)
- SEC16A (SEC16 homolog A, endoplasmic reticulum export factor)
- SLC25A6 (solute carrier family 25 member 6)
- PSMB7 (proteasome 20S subunit beta 7)
- BASP1 (brain abundant membrane attached signal protein 1)
- PRRC2B (proline rich coiled-coil 2B)
- POLE3 (DNA polymerase epsilon 3, accessory subunit)
- PHB2 (prohibitin 2)
- PPP6C (protein phosphatase 6 catalytic subunit)
- TUBB4B (tubulin beta 4B class IVb)
- NELFB (negative elongation factor complex member B)
- REXO2 (RNA exonuclease 2)
- RPL35 (ribosomal protein L35)
- ARPC5L (actin related protein 2/3 complex subunit 5 like)
- COQ4 (coenzyme Q4)
- SMC1A (structural maintenance of chromosomes 1A)
- PMPCA (peptidase, mitochondrial processing subunit alpha)
- LOC124905557 (eukaryotic translation initiation factor 1A, X-chromosomal)
- SLC31A1 (solute carrier family 31 member 1)
- ANAPC2 (anaphase promoting complex subunit 2)
- PCNA (proliferating cell nuclear antigen)
- EDF1 (endothelial differentiation related factor 1)
- YARS2 (tyrosyl-tRNA synthetase 2)
- PTPRM (protein tyrosine phosphatase receptor type M)
- SRFBP1 (serum response factor binding protein 1)
- NPDC1 (neural proliferation, differentiation and control 1)
- SLC25A5 (solute carrier family 25 member 5)
- UBAC1 (UBA domain containing 1)
- TIMCC (TIM double twin CX3C motif chaperone)
- PEF1 (penta-EF-hand domain containing 1)
- MAEA (macrophage erythroblast attacher, E3 ubiquitin ligase)
- DDA1 (DET1 and DDB1 associated 1)
- ARF1 (ARF GTPase 1)
- ATP6V1G1 (ATPase H+ transporting V1 subunit G1)
- ZNF266 (zinc finger protein 266)
- MED27 (mediator complex subunit 27)
- ASTN2 (astrotactin 2)
- GOLT1B (golgi transport 1B)

Gene set: CRCGN016_MCF10A.TP53.M_24H:D12
rosi with tphp perturbation at 24 h in MCF10A.TP53.M (Carcinogenome)
